Organism: Homo sapiens
Source: Harmonizome dataset LINCS L1000 CMAP Chemical Perturbation Consensus Signatures
Set type: small molecule perturbation
Association: gene-small molecule associations by differential expression of gene following small molecule perturbation
Measurement: gene expression by L1000 assay

Increased expression (1):
- SPAG4 (sperm associated antigen 4)

Decreased expression (5):
RPS6, RPL4, RPL18, RPL17, RPL11

Set: BRD-K62455331
